POLD1
Homo sapiens, Harmonizome dataset CM4AI KOLF21J CRISPRi Gene Perturbation Atlas

polymerase (DNA directed), delta 1, catalytic subunit. This gene encodes the 125-kDa catalytic subunit of DNA polymerase delta. DNA polymerase delta possesses both polymerase and 3' to 5' exonuclease activity and plays a critical role in DNA replication and repair. Alternatively spliced transcript variants have been observed for this gene, and a pseudogene of this gene is located on the long arm of chromosome 6. [provided by RefSeq, Mar 2012] (NCBI Entrez Gene Database, 5424)

Set type: gene perturbation
Association: gene-gene perturbation associations by differential expression of gene A following perturbation of gene B
Measurement: gene expression by RNA-seq

Increased expression (72):
- IMMP2L (inner mitochondrial membrane peptidase subunit 2)
- LMCD1 (LIM and cysteine rich domains 1)
- ACOX3 (acyl-CoA oxidase 3, pristanoyl)
- NIPA1 (NIPA magnesium transporter 1)
- GORASP1 (golgi reassembly stacking protein 1)
- TRPC5 (transient receptor potential cation channel subfamily C member 5)
- ST8SIA3 (ST8 alpha-N-acetyl-neuraminide alpha-2,8-sialyltransferase 3)
- KDELR1 (KDEL endoplasmic reticulum protein retention receptor 1)
- CARD10 (caspase recruitment domain family member 10)
- BYSL (bystin like)
- TMEM26 (transmembrane protein 26)
- PCDHB5 (protocadherin beta 5)
- MATK (megakaryocyte-associated tyrosine kinase)
- NCBP2 (nuclear cap binding protein subunit 2)
- TNFAIP2 (TNF alpha induced protein 2)
- RPL39 (ribosomal protein L39)
- C19orf85 (chromosome 19 open reading frame 85)
- PLK5 (polo like kinase 5 (inactive))
- COPG2 (coat protein complex I subunit gamma 2)
- H2BC14 (H2B clustered histone 14)
- TLCD3A (TLC domain containing 3A)
- ZNF223 (zinc finger protein 223)
- TMEM106A (transmembrane protein 106A)
- MALRD1 (MAM and LDL receptor class A domain containing 1)
- BAALC (BAALC binder of MAP3K1 and KLF4)
- BEST4 (bestrophin 4)
- RBM45 (RNA binding motif protein 45)
- TACR3 (tachykinin receptor 3)
- CFTR (CF transmembrane conductance regulator)
- HNRNPA2B1 (heterogeneous nuclear ribonucleoprotein A2/B1)
- EID3 (EP300 interacting inhibitor of differentiation 3)
- L1CAM (L1 cell adhesion molecule)
- PHF20L1 (PHD finger protein 20 like 1)
- MAF (MAF bZIP transcription factor)
- VCF2 (VCP nuclear cofactor family member 2)
- NMNAT1 (nicotinamide nucleotide adenylyltransferase 1)
- ZNF35 (zinc finger protein 35)
- PKD1 (polycystin 1, transient receptor potential channel interacting)
- ZNF707 (zinc finger protein 707)
- GRK5 (G protein-coupled receptor kinase 5)
- SLC6A11 (solute carrier family 6 member 11)
- SCN11A (sodium voltage-gated channel alpha subunit 11)
- TNNI3K (TNNI3 interacting kinase)
- TMED1 (transmembrane p24 trafficking protein 1)
- ABLIM2 (actin binding LIM protein family member 2)
- PHF1 (PHD finger protein 1)
- ITGA1 (integrin subunit alpha 1)
- RNF125 (ring finger protein 125)
- GADD45G (growth arrest and DNA damage inducible gamma)
- C16orf46 (chromosome 16 open reading frame 46)
- EZR (ezrin)
- PDGFB (platelet derived growth factor subunit B)
- MAPK8IP3 (mitogen-activated protein kinase 8 interacting protein 3)
- ATP6V0B (ATPase H+ transporting V0 subunit b)
- UNC5A (unc-5 netrin receptor A)
- FSTL5 (follistatin like 5)
- SLC5A5 (solute carrier family 5 member 5)
- SLC30A10 (solute carrier family 30 member 10)
- ASXL3 (ASXL transcriptional regulator 3)
- MAPK12 (mitogen-activated protein kinase 12)
- CPE (carboxypeptidase E)
- EFNB3 (ephrin B3)
- KCNMB2 (potassium calcium-activated channel subfamily M regulatory beta subunit 2)
- ANKRD44 (ankyrin repeat domain 44)
- SPG11 (SPG11 vesicle trafficking associated, spatacsin)
- ITM2A (integral membrane protein 2A)
- CXCL12 (C-X-C motif chemokine ligand 12)
- NOL3 (nucleolar protein 3)
- MIEN1 (migration and invasion enhancer 1)
- SEC11C (SEC11 homolog C, signal peptidase complex subunit)
- SMARCAD1 (SNF2 related chromatin remodeling ATPase with DExD box 1)
- BCL2 (BCL2 apoptosis regulator)

Decreased expression (67):
TYW3, MARF1, WDR6, SHQ1, PHF10, CCZ1B, CAPN1, ING2, DENND11, ISG20, NSMAF, ZNF205, PKP4, PLPPR1, TNKS, MED7, ANKRD18B, KIF24, E4F1, PIGS, LRP11, MINDY4, RUSF1, GPR39, ZNF512B,
SLC41A1, ST3GAL4, SLC9A1, LCTL, PRRG4, TGFBRAP1, CD74, NEK6, FBXO34, TMEM109, ZNF700, ATP2C2, COPS7A, NRCAM, ZNF384, ALG2, ZCCHC24, GLRX, ORMDL3, GSDMB, CAB39L, EMC9, PLK2, DHRS3, TTLL1,
ACAD9, KIF27, RALGAPA2, TRMT44, PGAP4, LAMC1, CEP350, RNF182, SYTL1, ZNF564, PHLDB1, SLC4A2, NEK4, CCDC43, FZD7, KLHL24, SLC16A5
